Gene set: MAPKAPK2
Organism: Homo sapiens
Source: Harmonizome dataset LINCS L1000 CMAP CRISPR Knockout Consensus Signatures
Set type: gene perturbation
Association: gene-gene associations by differential expression of gene A following perturbation of gene B
Measurement: gene expression by L1000 assay
mitogen-activated protein kinase-activated protein kinase 2. This gene encodes a member of the Ser/Thr protein kinase family. This kinase is regulated through direct phosphorylation by p38 MAP kinase. In conjunction with p38 MAP kinase, this kinase is known to be involved in many cellular processes including stress and inflammatory responses, nuclear export, gene expression regulation and cell proliferation. Heat shock protein HSP27 was shown to be one of the substrates of this kinase in vivo. Two transcript variants encoding two different isoforms have been found for this gene. [provided by RefSeq, Jul 2008] (NCBI Entrez Gene Database, 9261)
Link: https://ncbi.nlm.nih.gov/gene/9261

Increased expression (250):
SCGB2A1, IFIT1, CXCL8, IFI27, KRT23, CD59, IFI6, ISG15, MYBPC1, IFI44L, DLK1, LMO2, DKK1, FABP7, SCGB2A2, PROM1, ASRGL1, MX1, S100A7, PEG3, PIP, ADO, ALCAM, SLC15A2, TUBA1A,
RSAD2, TCTA, SCGB1D2, SCGB1A1, APOD, PRAME, GABRP, OAS2, IFIH1, MEIS1, LITAF, PDZD2, KRT7, ADAM28, EDN3, HNMT, IFI44, FXYD3, ANXA1, SLC1A1, SGK1, GRAMD2B, DNAJC10, LGALS1, LXN,
EMX2, ABLIM1, HERC6, NT5E, TACSTD2, SERPINA5, MAP7, TNFSF10, NXT2, ALDH1A2, HLA-DQA1, MMP10, PLAGL1, USP18, AZGP1, ALDH1A3, CDS1, BEX3, DDX60, KRT19, EHF, GATM, ZNF652, RGS10, P4HA1,
ARID4A, SKAP2, SELENOP, DHRS2, ACTA2, COL4A5, MUC16, UGCG, IL20RA, OAS1, RASSF2, ANXA3, THBS1, SH3YL1, HS3ST1, FJX1, TCEAL9, CDK14, CALML5, SLC25A6, TRIM22, DCN, OLR1, RNASE1, SPRY4,
CDH3, HMGCS1, SPART, GRAMD1C, TMEM45A, PLEKHF2, SLC5A6, SPRED2, CEP15, CLDN8, NLGN4X, PXDN, CSTA, COPS7A, H2AC25, DIO2, STOM, CPM, MSMB, XAF1, PYROXD1, TAOK3, LRIF1, ETNK1, NPIPB3,
FXYD6, TMEM267, FAM30A, RARRES1, SYT17, TGFBR3, MSX1, CSPG5, LEPROT, SFRP4, LAMP5, GAS1, CNPY3, BICD1, TSEN2, IL6R, RNPS1, SLC44A4, VCL, AZIN1, WASL, RAMP1, NCOA3, GREB1, SPON1,
VTCN1, LIMA1, USP32P2, FAR2, GRB7, DHX40, GABARAPL2, STK17A, OXA1L, HCRTR1, SERPINH1, HPGDS, CST6, VPS35, ZNF83, ATP6V1C1, SERPINB6, GALNT6, DEFB1, STK10, IGF1, APLP2, LAMP3, S100A14, ERGIC2,
AQP3, RIGI, SEL1L3, EGR2, ZSCAN31, TNFAIP6, PLPP2, PAPSS2, EIF3E, CLGN, CKAP4, RNFT1, STAM2, LAPTM4B, CLNS1A, NDRG2, PODXL, PLIN3, ACSL5, SPAG16, QPCT, ALDH3B2, LY96, OXTR, PLK2,
ELOVL5, OSMR, IFIT5, SELL, DRC9, IFITM1, HPGD, PITX3, FKBP14, KLK7, RPS14P3, SWAP70, DPP8, CD1E, VLDLR, SLPI, MDK, ITGA4, SERPINA3, ST14, OCRL, PLAT, TENT5A, EDEM3, SSR3,
ADAM12, IFI16, CYP51A1, SLC2A10, PERP, FMO5, BHLHE41, GOLGA8H, IL1A, SLC6A14, CNTN1, B3GALNT1, NIP7, SP110, GCA, BRINP3, LY86, TOM1L1, OAS3, CEMIP, PDCD6, BAALC, C3, S100A9, NME5

Decreased expression (250):
MAPKAPK2, AKR1C3, AKR1C2, AKR1C1, PCP4, SERPINA1, CXCL9, AKR1B10, LSM5, GPX2, FGG, IGFBP5, GZMB, IRS2, CD320, MMP12, NAV2, ADCY1, AOPEP, AUTS2, CD9, CCNB1, COL6A3, CA12, PLAAT3,
CDC20, SPINK1, DACH1, PAN2, IGFBP2, COL1A2, FGA, CPB1, ACD, CDH17, SAP30, TECR, ZBTB18, PDE4D, PDE10A, MT1G, CPE, CENPF, CACNA2D2, RRBP1, FGB, BGN, REG1A, PCNA, MAL,
MYH10, SLC27A3, SIRT3, BMP2, PGD, BMP4, HYOU1, MT1H, SLC2A1, H2AZ2, GZMK, DNAJA3, PFKFB3, PHLDA1, ALB, H1-10, ABCC1, RAMP3, HGF, CST7, ABCC3, CRYBG1, HDGF, TCF7L1, GPX3,
HACD1, ALDH2, RARRES2, TSPAN7, MT1F, SERPING1, GPI, RGS5, KLK12, GRB14, CCNI, COXFA4L2, JAG1, CD3D, PYGB, GSTP1, MAST4, NDRG1, ACAA2, CEACAM7, TGOLN2, CAB39, CENPE, SLC6A8, TMEM176B,
DUOX2, SMCO4, RPP38, CALCA, IPO9, SLC7A5, DGKD, MMP2, UPP1, NTS, CTSB, CYFIP2, JCHAIN, SUPV3L1, PPP1R16B, ABCB6, EPHX1, NR2F6, MST1, ITGA8, HCFC1, PRF1, JADE1, GRK5, CDK11A,
ACKR3, MT1E, CCL4, ELANE, TNFSF13B, CAPN2, GZMH, ALDOA, VAMP5, WARS1, ARSL, CD8A, OS9, NINL, MET, DSTN, CTDNEP1, AURKB, WTAP, LEF1, APOLD1, ADGRE5, LUM, NUMA1, RAP2A,
NMB, PLXND1, CHMP4A, CISH, POLR2D, GAB2, IL32, HSPG2, ATP2A3, CBS, GABRE, CDH16, SVIL, PSMF1, PRDX2, MAZ, IRS1, COL5A2, ACTN4, ODC1, POLD2, DDR2, USP13, PPP1R1A, TNFRSF1B,
PLVAP, SMC1A, APOH, MFGE8, TADA2A, CIDEC, SEMA3F, AHSP, ESPL1, CMAHP, PDIA3, HBD, NSD2, IL2RB, CREB3L2, ZNF423, SUV39H1, IFNG, CDH1, CADM1, ST3GAL5, KIF14, DEFA5, EPB41L2, BRD4,
UCHL1, ANP32E, HSPB1, PFN2, SLC29A1, GBP1, CDC42BPB, CRLF1, MZB1, TUBA4A, CTCF, POU2AF1, ADCY9, TGFBI, KLRB1, HMGB1, RIMS3, CDK2AP2, MT1HL1, UPF3A, MAP1B, BHMT2, MKI67, ARG2, COCH,
STEAP3, GLS2, CEBPG, ICOS, COL6A1, SDC4, MGP, MTARC1, PRUNE2, A1CF, SMAD7, APOC3, CLASRP, PCCB, AGT, VIL1, APOB, HNRNPD, TNS3, PHF10, ARTN, CRYAB, PPP1R3C, PGGHG, AMOTL2
